Organism: Homo sapiens
Source: Harmonizome dataset NIBR DRUG-seq U2OS MoA Box Gene Expression Profiles
Set type: drug perturbation
Association: gene-drug perturbation associations by differential expression of gene following drug perturbation
Measurement: gene expression by RNA-seq

Increased expression (21):
PPDPF, SSNA1, KRT81, PITX1, TIMM8B, PKM, ATP5F1D, METTL26, PPM1G, MRPL30, P3H1, CD81, AP2S1, IGFBP1, REXO2, SRMS, KRT17, P4HB, OS9, FBXW5, UPP1

Decreased expression (160):
ATP5PB, UBE2V1, CUL4B, PSMA2, RPL9, VPS26A, RPS13, TXNDC9, MCUB, PGK1, PPIA, SEC22C, RPL26, BOLA3, PSMB1, FBXL3, KPNA4, DDX5, RPL27, TBC1D7, COX6C, PSMA3, CCNB1, MAD2L1, LSM3,
BCL10, RPS27A, FAM3C, COX7C, EEF1E1, RAP1A, SRI, GRHPR, RPL6, MED21, NUDT6, PPP2R5E, DCUN1D4, PSMB4, CHSY1, DCUN1D5, DYNLL1, NOL3, GXYLT1, EXOSC8, RPS27L, TUBD1, UBE2D1, POLR2G, MT1E,
RPL36AL, PLRG1, COLEC11, ANXA2, SLC25A5, RBX1, PPP2R2D, FIP1L1, MOB4, NPIPB5, RAI1, UQCRFS1, CFH, LDHB, DXO, RPS23, RPS3A, NXT2, DNAJA1, SUGT1, RPS21, COX5A, RPS20, RPL23, STRN,
PSMD10, WDHD1, PSMG2, MAGEC1, SRSF10, DDX1, ENY2, RPL39, SPTLC2, AREL1, SDCBP, NCAPG, ARF4, SUB1, CHURC1-FNTB, TRIAP1, PTPN12, HSPA12A, PRDX4, SLC25A3, HSPE1, POMP, APOBEC3B, TRMT10C, TMEM14C,
SFT2D1, PCNA, MCTS1, SNRPD3, API5, ZNF266, RAN, MRPL50, CKS1B, S100A10, LRRN1, SARAF, FANCL, CHEK2, CCT5, RNF144A, MLXIP, PFKP, ULK1, CCNG2, PPA1, NOP58, CCNL1, GTPBP4, VMP1,
RAB11A, RPL38, YIPF4, TUBA1C, RSL24D1, ZDHHC2, MTIF2, PRDX5, TANK, FTH1, EXOSC3, ZC2HC1A, RPL19, SSX2IP, IL6ST, UBE4A, RPS24, MAN2A1, ATL2, SESN1, TOPORS, BLZF1, RPS29, GSPT2, ZWILCH,
FBXO5, AK2, AGFG2, CSE1L, RPL41, FAM24B, ATP5F1C, ELAC1, EHBP1, DEK

Set: AB-37-JM16_0.01uM
Dose=0.01uM, (1aR,7aS,10aS,10bS)-1a,5-dimethyl-8-methylidene-2,3,6,7,7a,8,10a,10b-octahydrooxireno[9,10]cyclodeca[1,2-b]furan-9(1aH)-one, NF-kappaB (NFKB) Activation Inhibitors targeting IKBKB (Novartis, 6473881)
Link: https://pubchem.ncbi.nlm.nih.gov/compound/6473881
